Organism: Homo sapiens
Source: Enrichr library RNAseq Automatic GEO Signatures Human
Set type: genes differentially expressed between conditions of a GEO RNA-seq study

Up-regulated or higher (250):
AANAT, AC002985.3, AC009963.3, AC108448.2, ACRBP, ACTG1P22, ADAM12, ADAMTS7P1, ADAP1, ADM, AFAP1L2, AGPAT4, AGR2, AHRR, AMOTL2, AP000275.65, AQP3, ARHGEF40, ARMC12, ARMCX4, ATP8B2, BCL9, BRPF3, BRSK2, C11orf96,
C1QTNF4, C1QTNF9B, CACHD1, CACNA1H, CALML4, CALML6, CAMKK2, CARD10, CASQ1, CASTOR3P, CAVIN2, CBY3, CCDC184, CCDC93, CFL1P5, CGREF1, CILP, CLDN19, CNRIP1, CNTN2, COCH, CREB5, CRIP3, CTB-134H23.2, CTC-448F2.6,
CTF2P, CTTNBP2, DAB2, DCAF8, DCDC2C, DCLK2, DDX11L10, DDX11L2, DHDH, DOT1L, DTX1, DTX4, DUSP8P1, EIF3EP1, EMBP1, EPHA4, EVA1A, F5, F7, FAM238A, FARP1, FEM1AP2, FGF17, FMO8P, FN1,
FREY1, GAB2, GALNT10, GALNT8, GARIN5A, GCSAM, GDF11, GLUD2, GNRH2, GOLGA6A, GPC2, HIGD1B, HMGB1P27, HPX, IFT122, IGSF9, INTS4P2, IRF6, ITGB8, ITIH4, JPH4, JUN, KCNA1, KIF26B, KIRREL1,
KLHL13, KLK4, KRT42P, KRTAP5-2, KRTAP5-8, LA16C-431H6.6, LAMC1, LIMS2, LIN7B, M1AP, MAMSTR, MEIS3P2, MICAL2, MORN1, MPZ, MROH2A, MSH5-SAPCD1, MUC21, MUCL3, NBPF25P, NCK2, NCKAP5, NES, NGEF, NHSL1,
NINL, NOX1, NPHS2, NPM2, NRG1, NRIP2, NTN4, NUDT16, NUS1P2, OVGP1, PANX2, PCDHA10, PCDHAC2, PCDHB16, PCDHB9, PFKP, PILRB, PLA2G5, PLCL1, PLEKHB1, PLEKHG4B, PLGLB2, PNLDC1, PNPLA1, PPIAP22,
PPM1H, PPP1R14D, PPP1R3F, PRDM11, PRKXP1, PROB1, PRR27, PTMAP2, PTPN21, PTPRB, PYY, RBAK-RBAKDN, RBM23, RDH5, RFPL1, RHBDL1, RHOBTB1, RIMS3, RIPPLY2, RNASE10, ROBO1, RP1-302G2.5, RP11-106M3.2, RP11-115L11.1, RP11-133N21.7,
RP11-409C19.2, RP11-545A16.3, RP11-643G16.3, RP11-730A19.9, RP11-889L3.1, RP11-91P24.1, RP5-966M1.6, RPS11P6, RPS20P33, RPS26P31, RPSAP14, RRM2P3, RUMY1, RYR1, S100P, SAMD14, SCML2, SCRT1, SELENOV, SEMA3E, SEZ6L, SH2D5, SH3GL3, SHOX, SIGLEC14,
SLC10A4, SLC16A13, SLC30A10, SLC4A9, SNRPGP15, SOBP, SORD, SPATA31F2P, SPDYE17, SPTAN1, SRGAP2, ST6GAL2, ST6GALNAC3, STAG3L5P, STARD5, STX16-NPEPL1, STYXL2, SYCE1, SYN2, SYT15, TBX2, TCEAL5, TCHP, TEDC2, TEX14BP,
TLE4, TMEM253, TMSB4XP4, TP53TG3D, TPGS1, TPPP, TPPP2, TREHP1, TRIM64B, TTBK1, TULP1, TULP2, VIPR1, WASH5P, WEE2, WFDC2, WIZP1, XXBAC-B476C20.11, XXCOS-LUCA11.5, XYLT1, ZC3HAV1L, ZDHHC14, ZNF337, ZSCAN12P1, ZSCAN5DP

Down-regulated or lower (250):
AC011330.5, AC013461.1, AC017083.2, ACSL3, ACTR3, ADGRL4, ADIRF, AFAP1L1, AGA, AIG1, ALDH7A1P1, ANKRD37, ANKRD46, ANPEP, APH1B, APOD, ARFGAP3, ARL6IP1, ATG4A, ATG5, ATL3, B2M, BACH1, BICC1, BLM,
BNIP3L, BTN3A2, C1GALT1, CAPZA2, CCNC, CCNJL, CCNL1, CCT6A2P, CD59, CD96, CDCA7, CDKN2C, CEMIP2, CLMN, CMC2, CMPK2, COG3, COQ10B, CPB2, CPS1, CREBL2, CSGALNACT1, CTD-2194F4.2, CTD-2207O23.3, CTD-2331H12.5,
CTD-2547E10.6, CTD-2583A14.10, CTD-3105H18.4, CXCL8, DCP2, DCPH1, DCUN1D4, DNAJB9, DNAJC25-GNG10, DPP4, DPYD, DUSP5, EEF1DP2, EIF2AK3, EIF4A1, EIF4E2P2, ENDOD1, ERO1A, ETV6, FANCB, FAP, FGF14, FGF23, FKBP5, FOXD4L6,
FZD4, G6PC2, GCOM1, GFM2, GMFB, GNG10, GPHRA, GPM6A, GRB10, GRP, H1-3, H1-5, H2AC11, H2AC12, H2AC13, H2AC16, H2AC17, H2BC14, H2BC17, H3C10, H3C11, H3C14, H3C15, H3C2, H3C4,
H4C11, HADHB, HAS2, HEPACAM, HGF, HMGB3P7, HSPA13, HTRA3, IFI27, IFI44L, IFIT2, INTS10, IRX3, ITGBL1, KCTD9, KERA, KNTC1, LAP3, LIPA, LMAN1, LPAR1, LPAR4, LRR1, MAGT1, MDH1,
MEOX1, MGST3, MIA, MIER1, MIGA1, MT1L, MT1M, MT1X, MTHFD2, MTRNR2L2, MTRNR2L7, MYO10, NALCN, NAMPT, NCEH1, NOSTRIN, NPM1P17, NUP58, OCA2, ODR4, OSTC, OSTM1, P4HA1, PCDHA7, PCGF5,
PCOLCE2, PDE3A, PDE8B, PDGFRA, PEX13, PIGK, PIGN, PLSCR4, PNP, PNPLA8, PNRC2, POLQ, POLR2M, PPP2R1B, PRORP, PTCD3, RAB8B, RACGAP1, RARRES1, RASA2, RBISP2, RDH10, RETREG1, RGS16, RGS4,
RNF144A, RNF152, RP11-16F15.2, RP11-231C18.3, RP11-618P13.1, RP13-685P2.8, RPL7L1P9, RRM2B, RSAD2, S100A6, SAA1, SAMTOR, SAR1B, SCG2, SCN9A, SEPTIN6, SERINC1, SERPINA3, SFMBT2, SFXN1, SINHCAFP3, SLC12A2, SLC16A1, SLC22A15, SLC25A32,
SLC26A2, SLC28A3, SLC30A6, SLC35D1, SLC35F5, SLC38A2, SLC66A3, SMOC2, SNAPC1, SNX25, SPCS1, SRPK1, ST3GAL1, STAT1, STC1, STEAP4, STK17B, TAF1D, TBX3, TENT5C, TM4SF1, TMEM135, TMEM59, TMX1, TMX4,
TNFRSF10A, TOMM70, TOP2A, TPD52L1, TSN, TVP23B, UBA6, UFL1, UHMK1, USO1, VEGFC, VN1R93P, WASHC4, WDFY2, WDR41, WNT5A, XBP1, YIPF6, ZDHHC20, ZEB1, ZGRF1, ZNF10, ZNF404, ZNF880, ZPR1

Set: Misplicing Fuchs Corneal Dystrophy GSE112201 1
Study: GSE112201
